Organism: Homo sapiens
Source: Enrichr library LINCS L1000 Chem Pert
Set type: genes differentially expressed after treatment with a drug or compound
Resource: https://clue.io/

Up-regulated or higher (60):
- BCL6 (BCL6 transcription repressor)
- CPN2 (carboxypeptidase N subunit 2)
- ZNF365 (zinc finger protein 365)
- EPOR (erythropoietin receptor)
- LPAL2 (lipoprotein(a) like 2 (pseudogene))
- CACNA1H (calcium voltage-gated channel subunit alpha1 H)
- CTSE (cathepsin E)
- ATN1 (atrophin 1)
- RAB11FIP2 (RAB11 family interacting protein 2)
- KRT84 (keratin 84)
- DPYSL3 (dihydropyrimidinase like 3)
- ECHDC1 (ethylmalonyl-CoA decarboxylase 1)
- ARID3B (AT-rich interaction domain 3B)
- MAP7D1 (MAP7 domain containing 1)
- ARHGAP28 (Rho GTPase activating protein 28)
- APBA1 (amyloid beta precursor protein binding family A member 1)
- KIF2A (kinesin family member 2A)
- GABRR2 (gamma-aminobutyric acid type A receptor subunit rho2)
- BMP10 (bone morphogenetic protein 10)
- CNDP2 (carnosine dipeptidase 2)
- OR7C1 (olfactory receptor family 7 subfamily C member 1)
- ACHE (acetylcholinesterase (Yt blood group))
- GPRASP3 (G protein-coupled receptor associated sorting protein family member 3)
- SOX11 (SRY-box transcription factor 11)
- CYP4F11 (cytochrome P450 family 4 subfamily F member 11)
- SPICE1 (spindle and centriole associated protein 1)
- DMWD (DM1 locus, WD repeat containing)
- ENSA (endosulfine alpha)
- CLOCK (clock circadian regulator)
- CACNA1G (calcium voltage-gated channel subunit alpha1 G)
- CBR3 (carbonyl reductase 3)
- LOC100508797
- EHMT1 (euchromatic histone lysine methyltransferase 1)
- OR52A1 (olfactory receptor family 52 subfamily A member 1)
- EIF4A1 (eukaryotic translation initiation factor 4A1)
- C1orf35 (chromosome 1 open reading frame 35)
- CLDN15 (claudin 15)
- DCP1A (decapping mRNA 1A)
- CYP51A1 (cytochrome P450 family 51 subfamily A member 1)
- GHRHR (growth hormone releasing hormone receptor)
- KPNB1 (karyopherin subunit beta 1)
- ALG12 (ALG12 alpha-1,6-mannosyltransferase)
- LONP2 (lon peptidase 2, peroxisomal)
- KLK8 (kallikrein related peptidase 8)
- PLEKHH3 (pleckstrin homology, MyTH4 and FERM domain containing H3)
- FAM149B1 (family with sequence similarity 149 member B1)
- ITGA2B (integrin subunit alpha 2b)
- APOE (apolipoprotein E)
- SLC14A2 (solute carrier family 14 member 2)
- KCNK7 (potassium two pore domain channel subfamily K member 7)
- CCL5 (C-C motif chemokine ligand 5)
- ENTPD6 (ectonucleoside triphosphate diphosphohydrolase 6)
- AP1S1 (adaptor related protein complex 1 subunit sigma 1)
- ARIH1 (ariadne RBR E3 ubiquitin protein ligase 1)
- NMT1 (N-myristoyltransferase 1)
- BCKDHB (branched chain keto acid dehydrogenase E1 subunit beta)
- AHNAK (AHNAK nucleoprotein)
- DSG2 (desmoglein 2)
- KRT4 (keratin 4)
- LHCGR (luteinizing hormone/choriogonadotropin receptor)

Down-regulated or lower (48):
AAK1, ACSL5, ADGRE5, AKR1C1, AKR7A3, ASMT, BLK, C3, CCPG1, CLEC16A, CNOT6, CRIPT, DKFZP434A062, DNTTIP2, DYRK1B, EAF2, EIF4B, EXO5, FAM120A, GATD3, GHITM, HEY1, HUNK, HUS1, ITGA8,
ITGB4, JADE2, JPT2, KAZN, KXD1, LIG3, LILRB3, LYRM1, MAB21L1, MFNG, NPAS2, NPRL3, NRG1, PSMD9, RFC2, SLC19A4P, SLC27A3, SPDL1, ST8SIA3, STX1A, SUGCT, XK, YRDC

Set: CPC019 HA1E 6H-BRD-K51189903-10.0
